Organism: Homo sapiens
Source: Enrichr library LINCS L1000 Chem Pert
Set type: genes differentially expressed after treatment with a drug or compound
Resource: https://clue.io/

Up-regulated or higher (60):
ABCB4, ABR, ACKR4, AFF1, AGRN, APBA1, ARHGAP28, BHMT2, BTF3P11, C1QA, C1QB, C6orf62, CALCRL, CCDC144A, CCKBR, CCNA1, CCR9, CD8B, CDC20, CDK16, COL1A1, COPS8, CREBL2, CYP2E1, DDX42,
DMAC2, DNASE1L3, DR1, DST, ERG, FAS, FBXL12, GADD45A, GAP43, GNAI3, GOLGA1, H2AC11, H2AX, HBS1L, HLF, HTR5A, ITGB4, ITM2B, KIF18B, KRT31, LAP3, MELK, NAXD, NPAS1, NRG1,
PLEKHH3, PLS1, POU5F1P4, PPP2R3C, PPT1, SNX6, TCP10L3, TGFB2, VCAM1, ZNF586

Down-regulated or lower (69):
ADRA2B CHL1 GAPDH B3GALT1 CYP1A1 HLA-DMA CASKIN2 BPHL TMCO1 H3C8 DDX43 ATXN7L1 HSF1 IGF2BP2 RFX5 DDX31 C2CD2 DMAC2L TRMT5 COPS2 LPGAT1 PTPN1 MPP3 CISD1 CYP2A7P1
APH1B IFNA14 ACSBG1 ASF1B DOCK6 SH3BP5 BBIP1 CDC42EP2 INO80B CEP76 ZXDC ASAP2 GIPC1 FAM13B DDX3X PCM1 ALX3 FOS ACTR2 AKT3 C2 SESN1 IGF2R ARHGAP25 FAT1
FGA CDH3 FAM149B1 LAMA5 MAPKAPK2 EIF2B3 DPP6 RUVBL1 ADH5 DUSP4 BAMBI UBE3C ATP6V0C ZXDB APOBR RBKS BHLHE40 ATG12 CALY

Gene list: CPC014 A375 6H-trichostatin a-10.0
